Organism: Homo sapiens
Source: Enrichr library MCF7 Perturbations from GEO
Set type: genes differentially expressed in MCF7 cells after a perturbation
Resource: http://www.ncbi.nlm.nih.gov/geo/

Up-regulated or higher (252):
AARS1 ABCA12 ABITRAM ADPRM AGA AIRIM ANKRD11 ANXA3 AOPEP ASNS ASS1 ATF3 ATF4 ATP2C2 BBC3 BDKRB2 BEST1 BIRC3 BMERB1 BTG1 BTG2 C2orf42 C8orf33 CAP2 CARS1
CBS CBX4 CCDC170 CCL20 CCN5 CCNB1IP1 CD44 CD55 CDC42EP1 CDK7 CEBPB CEBPG CHAC1 CHST11 CLGN CLIC4 CLIP1 CLK1 CLK4 COLGALT2 COX20 CPEB3 CYP1A1 DCAF17 DCLK1
DDIT3 DDIT4 DDX60 DEPTOR DET1 DHRS2 DHRS3 DLEU1 DLX2 DNAJA3 DNAJB9 DNAJC2 DSCAM DUS4L DUSP12 ECH1 EFNA1 EIF1 EIF4EBP1 ENO3 EPRS1 ESRP1 F7 FGF13 FILIP1L
FIP1L1 FLRT3 GADD45A GARS1 GDF15 GLRA3 GOT1 GPR37L1 GRB10 GTPBP2 H3C2 H4C8 HAX1 HERPUD1 HPGD IARS1 ICAM1 IER5 IFIT1 IFRD1 IL6ST INHBE IRF7 IRS1 JHY
JUN KCNE4 KCTD15 KHDC4 KLF10 KLF5 KLHL24 KLK6 KRCC1 KRT83 LAMP3 LCN2 LHFPL2 LIAS LINC00963 MAFB MAOA MAP1B MAP1LC3B MARS1 MATN3 MB MEX3C MGLL MID1IP1
MKNK2 MTHFD2 MTIF2 MTUS1 MYBL1 MYCL N4BP3 NAV2 NFE2L1 NFIL3 NFKBIA NIBAN1 NR3C1 NUPR1 OAS1 OPTN OVOL2 PARP6 PCK2 PHGDH PLAC1 PPCDC PPM1E PPP1R15A PQBP1
PRELID3A PRNP PRPF38B PRPH PSMB9 PSPH PYCR1 R3HDM2 RAP1GAP2 RBCK1 RBM7 RCN1 RDH16 RELB RIGI RIOX2 RND3 RNF146 RNF187 RNF41 RNF44 RPS6KA2 RSL24D1 RSRP1 S100A7
S100A8 S100A9 S100P SARS1 SAT1 SGCG SGPL1 SGPP1 SH3BGR SHMT2 SIK1 SINHCAF SLC1A4 SLC1A5 SLC25A36 SLC35F2 SLC3A2 SLC7A1 SLC7A11 SLC7A5 SLPI SMAGP SNAPC1 SNHG17 SNHG3
SNHG32 SNX24 SOX9 STC2 STEAP1 STN1 SULF1 SURF2 SYNE3 SYNGR3 TAF1D TANC2 TARS1 TCEA1 TES TESMIN THNSL1 TIMM9 TIMP3 TMEM267 TMEM268 TMEM87A TNFAIP3 TNS3 TRIB3
TRMT1L TSC22D3 TSLIG2 TTC17 TXNIP TYRP1 UPF3B VEGFA VLDLR WARS1 WDR33 WDR74 WIPF1 XPOT XYLT1 YARS1 ZC3H7A ZCCHC8 ZFAND1 ZFAND3 ZFR ZHX2 ZNF140 ZNF195 ZNF322P1
ZNF33B ZNHIT6

Down-regulated or lower (348):
ABHD3, ACAT2, ACD, ACKR3, ACOX2, ACYP1, ADD3, AKR7A2, ALDOC, AMDHD2, ANXA6, AOX1, APEX2, APOBEC3B, ASCL1, ASF1B, ASL, ASMTL, ASRGL1, ATAD2, ATAD5, ATP6V0D1, BDH1, BIN3, BLM,
BPGM, BRCA1, BRINP2, BRINP3, BRIP1, CALR, CAMTA1, CARHSP1, CASP8AP2, CCDC15, CCHCR1, CCND3, CCNE1, CCNE2, CDC25A, CDC45, CDC6, CDK2, CDKN2C, CDT1, CENPI, CENPQ, CENPU, CHAF1A, CHAF1B,
CHEK1, CHRNA5, CLIC3, CLPB, COCH, COMMD4, CORO1A, COX16, CPAP, CRYZ, CSE1L, CSPG5, CSRP2, CSTA, CTH, CTNNAL1, CTPS1, DCLRE1B, DDX23, DEF8, DHCR24, DHCR7, DHFR, DHRS1, DHRS11,
DHTKD1, DHX9, DIPK1A, DNA2, DNMT1, DNMT3B, DOCK10, DOLK, DONSON, DSCC1, DSN1, DTL, DUT, E2F1, EAF2, EBP, ECI2, EGLN3, EIF4E2, EMSY, ENO2, ERCC6L, EXO1, EXOC2, FA2H,
FADS1, FAM114A1, FANCA, FANCG, FANCI, FASTKD5, FDFT1, FDPS, FEN1, FGD1, FHOD1, FIRRM, FKBP1B, FKBP4, FN3KRP, FUT4, GALK1, GALNT12, GBE1, GET3, GINS1, GINS2, GINS3, GINS4, GJA1,
GLA, GMNN, GNG4, GPN3, GYS1, HAT1, HAUS5, HAUS7, HELLS, HMCES, HMGCS1, HPF1, HPRT1, HSD17B10, HSD17B11, HSD17B7, HSPA14, HSPA2, HSPH1, IDI1, IGFLR1, IL17RB, INSIG1, IRF3, ISYNA1,
KCNJ8, KCNS3, KDELR3, KIF11, KIFBP, KIFC1, KLHDC3, KLHL7, KNTC1, KRT19, LDOC1, LHX2, LIG1, LMNB1, LOC100506935, LOC642846, LOC730101, LOC81691, LRP8, MAP3K6, MAP4K2, MBOAT2, MCM10, MCM2, MCM3,
MCM4, MCM5, MCM6, MCM7, MCMBP, MCOLN1, MELK, MICA, MICALL2, MICB, MNS1, MRPL13, MRPL28, MSH2, MSH6, MSMO1, MTHFD1, MVD, MYBL2, MYH10, NAPA, NASP, NAT1, NCAPD3, NCAPG2,
NDRG1, NECTIN3, NES, NFATC2IP, NPY1R, NQO2, NR5A2, NRGN, NSDHL, NUDC, NUP107, NUP133, NUP155, NUP160, NUP62, NUP62CL, NUP85, NUP93, NXN, NXPH3, OGFRL1, ORC1, PAFAH1B3, PAQR3, PAQR4,
PASK, PCDHB8, PCLAF, PCNA, PDK3, PEPD, PGAM1, PHTF1, PKM, PKMYT1, PLCG2, PLIN3, PLOD1, PMP22, PNKP, PNP, PODXL, POLA1, POLA2, POLD1, POLE, POLE2, POLQ, PPP2R1A, PRIM1,
PRIM2, PRPS2, PSMB3, PSMD1, PSMD12, PSMD2, PSMD3, PTPMT1, QPRT, RAC3, RAD51, RAD51AP1, RAD54B, RAD54L, RAD9A, RBL1, RBM12, RBM14, RECQL, RECQL4, REEP1, RET, RFC2, RFC3, RFC4,
RFC5, RFWD3, RIBC2, RIMS3, RIOX1, RNASEH2A, RPA1, RPS6KA1, RRM1, RRM2, RUSC1, SALL2, SCD, SFN, SHCBP1, SKP2, SLC12A2, SLC20A1, SLC25A1, SLC26A6, SLC29A1, SLC46A3, SLC61A1, SLC68A1, SMC2,
SMCO4, SMTN, SNRNP25, SNRPA1, SPANXC, SPC25, SPHK1, SPOUT1, SREBF1, SRR, STIP1, STXBP1, SUV39H2, TARP, TBCCD1, TCIRG1, TEDC2, TELO2, TIMELESS, TIPIN, TK1, TMEM214, TMEM45A, TMSB15A, TNFAIP8,
TPST2, TRAIP, TRIP13, TTI1, TTI2, TUBA4A, TUBB, TUBB3, TUBB4B, TUBB6, TUBG1, TYMS, UBA1, UBR7, UFD1, UGT2B17, UNG, WDHD1, WDR1, WDR76, YWHAH, ZW10, ZWINT

Gene set: leucine GSE62673 mcf7:162
Study: GSE62673
